Gene list: norfloxacin-7283
Species: Homo sapiens
Database: Harmonizome dataset CMAP Signatures of Differentially Expressed Genes for Small Molecules
Set type: small molecule perturbation
Association: gene-small molecule associations by differential expression of gene following small molecule perturbation
Measurement: gene expression by microarray

Increased expression (98):
AIM2, AK1, ALDH6A1, AMBRA1, APOC4, ATXN3, BDKRB1, BMP8A, CACNB4, CASP5, CCR7, CDKAL1, CEACAM7, CEMP1, CHGA, CLEC10A, COL14A1, CSHL1, CTAG2, CXCR2, CYLC1, CYP39A1, DCLK2, DNAJB5, ECE1,
EGOT, EMX1, EPAS1, FCER1G, FGFR2, FLJ11292, FRMPD1, H3C2, H3C8, HDLBP, HLA-DPA1, HNRNPDL, IBSP, IFIH1, INS, ITK, JUND, KCNC1, KCND3, KCNE2, KHDRBS2, KLHL22, KRT12, KRT32, KYNU,
LAMA4, LPAR4, LSM4, LY6D, MAP3K13, MBL1P, MTMR7, NACA2, NAG18, NPPB, NRG1, ONECUT2, OSBP2, PBOV1, PCDHB17P, PKP3, PLCH1, PRB1, PRB3, PTEN, PTGER3, REM1, RGS14, RUNX1-IT1, SGCD,
SLC6A9, SLC9A2, SMR3A, SMURF1, SNAPC5, SPAG8, SPATA1, SPRR1A, SSX1, TEF, TIMM8A, TJP3, TNFRSF11B, TTLL1, TUSC3, UTY, XRCC4, ZNF407, ZNF440, ZNF571, ZNF710, ZNF93, ZZEF1

Decreased expression (99):
- HIRA (histone cell cycle regulator)
- SCRIB (scribble planar cell polarity protein)
- PHACTR4 (phosphatase and actin regulator 4)
- HDAC5 (histone deacetylase 5)
- ZNF318 (zinc finger protein 318)
- B3GNT1
- RNF44 (ring finger protein 44)
- CYP17A1 (cytochrome P450 family 17 subfamily A member 1)
- TAF13 (TATA-box binding protein associated factor 13)
- FPGS (folylpolyglutamate synthase)
- LIN37 (lin-37 DREAM MuvB core complex component)
- CAND2 (cullin associated and neddylation dissociated 2 (putative))
- DNAJC7 (DnaJ heat shock protein family (Hsp40) member C7)
- ZNF430 (zinc finger protein 430)
- SENP2 (SUMO specific peptidase 2)
- SLC26A6 (solute carrier family 26 member 6)
- ZNF652 (zinc finger protein 652)
- ZNF212 (zinc finger protein 212)
- HSD3B2 (hydroxy-delta-5-steroid dehydrogenase, 3 beta- and steroid delta-isomerase 2)
- WDR76 (WD repeat domain 76)
- EIF2S3 (eukaryotic translation initiation factor 2 subunit gamma)
- SLC22A4 (solute carrier family 22 member 4)
- SMG1 (SMG1 nonsense mediated mRNA decay associated PI3K related kinase)
- ZNF562 (zinc finger protein 562)
- STBD1 (starch binding domain 1)
- DENND1B (DENN domain containing 1B)
- TEAD1 (TEA domain transcription factor 1)
- ZNF165 (zinc finger protein 165)
- GCC1 (GRIP and coiled-coil domain containing 1)
- PHKG2 (phosphorylase kinase catalytic subunit gamma 2)
- TSPYL2 (TSPY like 2)
- SLC31A2 (solute carrier family 31 member 2)
- BCAS3 (BCAS3 microtubule associated cell migration factor)
- MBTPS2 (membrane bound transcription factor peptidase, site 2)
- PALMD (palmdelphin)
- CEMIP2 (cell migration inducing hyaluronidase 2)
- TMEM132A (transmembrane protein 132A)
- RBL1 (RB transcriptional corepressor like 1)
- IRF6 (interferon regulatory factor 6)
- STX18 (syntaxin 18)
- PPP1R9A (protein phosphatase 1 regulatory subunit 9A)
- MBIP (MAP3K12 binding inhibitory protein 1)
- BOLA1 (bolA family member 1)
- CTSO (cathepsin O)
- ZBTB44 (zinc finger and BTB domain containing 44)
- SERINC5 (serine incorporator 5)
- P3H2 (prolyl 3-hydroxylase 2)
- IFT22 (intraflagellar transport 22)
- RGS19 (regulator of G protein signaling 19)
- TUBA3C (tubulin alpha 3c)
- PRRG4 (proline rich and Gla domain 4)
- STARD13 (StAR related lipid transfer domain containing 13)
- TRIM16 (tripartite motif containing 16)
- AKR1B1 (aldo-keto reductase family 1 member B)
- ZNF239 (zinc finger protein 239)
- ERCC2 (ERCC excision repair 2, TFIIH core complex helicase subunit)
- CCN3 (cellular communication network factor 3)
- GPS2 (G protein pathway suppressor 2)
- MORC3 (MORC family CW-type zinc finger 3)
- GUSBP3 (GUSB pseudogene 3)
- HNRNPUL2 (heterogeneous nuclear ribonucleoprotein U like 2)
- LRRC37A3 (leucine rich repeat containing 37 member A3)
- PPIP5K1 (diphosphoinositol pentakisphosphate kinase 1)
- B4GALT2 (beta-1,4-galactosyltransferase 2)
- PKN1 (protein kinase N1)
- DPYD (dihydropyrimidine dehydrogenase)
- USP5 (ubiquitin specific peptidase 5)
- DLK1 (delta like non-canonical Notch ligand 1)
- CNDP2 (carnosine dipeptidase 2)
- OPLAH (5-oxoprolinase, ATP-hydrolysing)
- ZNF14 (zinc finger protein 14)
- TCTN1 (tectonic family member 1)
- POLA2 (DNA polymerase alpha 2, accessory subunit)
- PROSER1 (proline and serine rich 1)
- PLA2G7 (phospholipase A2 group VII)
- TMEM268 (transmembrane protein 268)
- GABPA (GA binding protein transcription factor subunit alpha)
- MNS1 (meiosis specific nuclear structural 1)
- KATNBL1 (katanin regulatory subunit B1 like 1)
- GINS4 (GINS complex subunit 4)
- APH1A (aph-1A gamma-secretase subunit)
- ADAMTS1 (ADAM metallopeptidase with thrombospondin type 1 motif 1)
- TBC1D17 (TBC1 domain family member 17)
- SUZ12P1 (SUZ12 pseudogene 1)
- ZNF91 (zinc finger protein 91)
- EOGT (EGF domain specific O-linked N-acetylglucosamine transferase)
- PEX13 (peroxisomal biogenesis factor 13)
- ADGRF1 (adhesion G protein-coupled receptor F1)
- CNKSR1 (connector enhancer of kinase suppressor of Ras 1)
- DYNC1LI1 (dynein cytoplasmic 1 light intermediate chain 1)
- GPALPP1 (GPALPP motifs containing 1)
- THBS3 (thrombospondin 3)
- STAR (steroidogenic acute regulatory protein)
- JCAD (junctional cadherin 5 associated)
- RCBTB2 (RCC1 and BTB domain containing protein 2)
- ZNF189 (zinc finger protein 189)
- HIRIP3 (HIRA interacting protein 3)
- TRIM58 (tripartite motif containing 58)
- MTR (5-methyltetrahydrofolate-homocysteine methyltransferase)
